Organism: Homo sapiens
Source: Harmonizome dataset Tahoe Therapeutics Tahoe 100M Perturbation Atlas
Set type: drug perturbation
Association: gene-drug perturbation associations by differential expression of gene following drug perturbation
Measurement: gene expression by RNA-seq

Increased expression (100):
TRIO, TSC22D2, FNDC3B, NCKAP1, UBR5, VAPA, ADAM9, PDE4D, WDR43, AGTPBP1, ZEB2, FXR1, PICALM, SLC5A3, GLS2, TENT2, MDM2, CRY1, KLF7, CRISPLD1, ERC1, TPM3, NPM1, YME1L1, YAP1,
TFG, GOLGA4, USP3, STAM, MED13L, BCLAF1, MATR3, MTMR3, MYH9, UTY, STRN, FNIP1, PGAP1, POLR2B, SPRED2, CDK6, ZC3H11A, RPRD1B, U2SURP, RBM39, PTPN12, CEP95, MKLN1, TOP1, ZNF638,
SLMAP, PTPN14, PPP1R12A, ATM, ZMYM2, CTNNB1, OGT, SCAF8, CLIC4, ARHGAP12, HNRNPH3, AMBRA1, MAPRE1, MCL1, NRAS, SKIC3, HIF1A, SIK3, ARID1A, MEMO1, NOP58, MBIP, ITGB1, AKAP9, FAM168A,
SUGT1, MACF1, ANKRD10, EEF1A1, EZH2, HYCC1, NFIB, NFAT5, HSPA4, ADAM10, TBC1D12, PARD3B, PDGFC, DDX3Y, RNF145, DENND4A, MBNL1, UBAP2L, AHCTF1, ZDHHC20, CNOT4, CUL4B, ZFHX4, RICTOR, BNC2

Decreased expression (100):
- IMMP2L (inner mitochondrial membrane peptidase subunit 2)
- VIM (vimentin)
- HSPA5 (heat shock protein family A (Hsp70) member 5)
- GPC3 (glypican 3)
- CDH6 (cadherin 6)
- HSP90B1 (heat shock protein 90 beta family member 1)
- TMSB10 (thymosin beta 10)
- PCLO (piccolo presynaptic cytomatrix protein)
- GAPDH (glyceraldehyde-3-phosphate dehydrogenase)
- RPS16 (ribosomal protein S16)
- COL11A1 (collagen type XI alpha 1 chain)
- CDH10 (cadherin 10)
- CADM2 (cell adhesion molecule 2)
- PTMA (prothymosin alpha)
- CTNNA2 (catenin alpha 2)
- BACH2 (BACH transcriptional regulator 2)
- PCDH9 (protocadherin 9)
- RPS8 (ribosomal protein S8)
- NTM (neurotrimin)
- HCN1 (hyperpolarization activated cyclic nucleotide gated potassium channel 1)
- ADGRV1 (adhesion G protein-coupled receptor V1)
- ACTG1 (actin gamma 1)
- RPS6 (ribosomal protein S6)
- HS3ST5 (heparan sulfate-glucosamine 3-sulfotransferase 5)
- SNX6 (sorting nexin 6)
- ERBB4 (erb-b2 receptor tyrosine kinase 4)
- TPT1 (tumor protein, translationally-controlled 1)
- RPLP1 (ribosomal protein lateral stalk subunit P1)
- CTNNA3 (catenin alpha 3)
- LRRC4C (leucine rich repeat containing 4C)
- TOP2A (DNA topoisomerase II alpha)
- GNAS (GNAS complex locus)
- HSP90AA1 (heat shock protein 90 alpha family class A member 1)
- MDK (midkine)
- ENO1 (enolase 1)
- ROBO1 (roundabout guidance receptor 1)
- EIF1 (eukaryotic translation initiation factor 1)
- SIPA1L3 (signal induced proliferation associated 1 like 3)
- RPL35A (ribosomal protein L35a)
- TENM3 (teneurin transmembrane protein 3)
- RPL23 (ribosomal protein L23)
- ANKRD33B (ankyrin repeat domain 33B)
- RAD51B (RAD51 paralog B)
- ANKRD12 (ankyrin repeat domain 12)
- COL3A1 (collagen type III alpha 1 chain)
- NPAS3 (neuronal PAS domain protein 3)
- RPLP0 (ribosomal protein lateral stalk subunit P0)
- TENM2 (teneurin transmembrane protein 2)
- HDAC9 (histone deacetylase 9)
- RPL12 (ribosomal protein L12)
- MARCKS (myristoylated alanine rich protein kinase C substrate)
- WSB1 (WD repeat and SOCS box containing 1)
- TPR (translocated promoter region, nuclear basket protein)
- TMSB4X (thymosin beta 4 X-linked)
- IRF2BP2 (interferon regulatory factor 2 binding protein 2)
- RPS12 (ribosomal protein S12)
- RPS19 (ribosomal protein S19)
- RPS27A (ribosomal protein S27a)
- TUBA1B (tubulin alpha 1b)
- CALR (calreticulin)
- P4HA1 (prolyl 4-hydroxylase subunit alpha 1)
- SOX2 (SRY-box transcription factor 2)
- RPS3 (ribosomal protein S3)
- SRRM2 (serine/arginine repetitive matrix 2)
- SCD (stearoyl-CoA desaturase)
- FAM177A1 (family with sequence similarity 177 member A1)
- RPL31 (ribosomal protein L31)
- RPL26 (ribosomal protein L26)
- MAP4 (microtubule associated protein 4)
- RFPL4B (ret finger protein like 4B)
- COL5A2 (collagen type V alpha 2 chain)
- HMCN1 (hemicentin 1)
- RPL30 (ribosomal protein L30)
- YWHAB (tyrosine 3-monooxygenase/tryptophan 5-monooxygenase activation protein beta)
- ADGRL2 (adhesion G protein-coupled receptor L2)
- AKAP12 (A-kinase anchoring protein 12)
- YWHAE (tyrosine 3-monooxygenase/tryptophan 5-monooxygenase activation protein epsilon)
- LDHA (lactate dehydrogenase A)
- HMGB2 (high mobility group box 2)
- NR2F1 (nuclear receptor subfamily 2 group F member 1)
- HMGB1 (high mobility group box 1)
- PSMA7 (proteasome 20S subunit alpha 7)
- GULP1 (GULP PTB domain containing engulfment adaptor 1)
- RSL1D1 (ribosomal L1 domain containing 1)
- RAD21 (RAD21 cohesin complex component)
- RACK1 (receptor for activated C kinase 1)
- RALGAPA1 (Ral GTPase activating protein catalytic subunit alpha 1)
- SCN9A (sodium voltage-gated channel alpha subunit 9)
- COL1A2 (collagen type I alpha 2 chain)
- GARS1 (glycyl-tRNA synthetase 1)
- RPLP2 (ribosomal protein lateral stalk subunit P2)
- RPS4X (ribosomal protein S4 X-linked)
- KPNB1 (karyopherin subunit beta 1)
- RBMS3 (RNA binding motif single stranded interacting protein 3)
- NUCKS1 (nuclear casein kinase and cyclin dependent kinase substrate 1)
- EEF2 (eukaryotic translation elongation factor 2)
- RPL11 (ribosomal protein L11)
- RPL37A (ribosomal protein L37a)
- LOC112694756 (uncharaterized LOC112694756)
- PDIA3 (protein disulfide isomerase family A member 3)

Set: Tadalafil_NCI-H661
Tadalafil perturbation in NCI-H661 cell line (Tahoe Therapeutics)
